# CDK19_knockdown_164_GSE38061

Organism: Homo sapiens
Source: Harmonizome dataset GEO Signatures of Differentially Expressed Genes for Kinase Perturbations
Set type: kinase perturbation
Association: gene-kinase associations by differential expression of gene following perturbation of kinase
Measurement: gene expression by microarray

Increased expression (300):
EHF, FAM3C, PROM1, HOXB8, CD44, PIK3IP1, SLC33A2, RPL36, RAB25, CRTAP, NOS1AP, KLK10, UBE2D4, DBP, TRIP6, EHBP1, TNS4, NR2F1, ARF6, SECTM1, SUSD2, PHLDB2, ZBTB14, AKAP8L, ABHD11,
AKAP1, ANO1, CNTNAP3, PPP3CA, PRSS12, DDIT4L, DCLK1, DGAT1, MET, DPYSL2, EWSAT1, FIBP, GALK1, TYMS, SNX17, SLC2A1, RXFP4, ADGRF1, TTC19, EVA1C, RFC2, IL17RD, KLK7, GBP4, MCMBP,
KLK6, MBNL3, SNX5, MRPL33, FLOT1, APOBEC3F, UBE2E2, CDC123, GCAT, PLCD3, TSPAN4, TINAGL1, YBX1, MAML2, PPP1CB, HNRNPUL1, TGM2, NF2, SRMS, ETV5, ATXN10, LIX1L, PITRM1, ITGB4, EEF2K,
ISYNA1, RAB3A, PARK7, DAP, ALDH1A3, RUNX3, ADGRG6, GNG12, TRA2B, ITGBL1, EMP1, ZNF704, CHLSN, MORC4, RPS2, PRKCQ, HNF4A, SLC12A2, BMP4, RAN, TRIM61, HOXB9, LCN2, SPRED2, SLC16A6,
GM2A, ACTN4, ANKRD39, ZNF358, CAT, SLC30A3, TNS2, RPF2, CDC42EP3, TGFB2, UCK2, TMEM263, DPY30, FAR2, ADGRG1, RPS6, DCXR, BID, STING1, SMURF2, OTX1, TMEM45B, UCP2, NPTXR, SRPRA,
SERPINB1, CDK4, SLC39A8, SUMO3, CAD, POMGNT2, TESC, DNPH1, KCNJ6, SDHB, SUPT7L, RNASEH2A, STXBP6, LHX6, ATRAID, VSNL1, UAP1, SAV1, WDR4, NECTIN3, CCNG1, SHMT2, NIPSNAP1, LAMTOR1, JAG1,
FTSJ1, SEPTIN3, RHOU, TMED10, VPS28, ACOT7, EPHX3, NEDD4L, GLB1L2, IFIT2, ZDHHC12, CREB5, SLC1A3, INF2, NBN, GTF3C2, ARHGAP18, VPS11, CAMK4, BMP8B, SORD, INPP4B, CD40, SRSF7, GJA3,
C1orf21, KIAA0040, MRPL23, ANXA3, SPTBN1, PDE9A, CFAP97, SETMAR, ASCL4, PKP2, F3, SUPT4H1, MECOM, USE1, SPEN, APOBEC3C, ENKD1, MYOF, PREB, PPM1G, CRLF1, ACAD9, CRIM1, IFRD2, CAMK1D,
TOMM22, FGF9, EPCAM, HES1, PLAUR, CEMIP, PDLIM1, CMTM7, VDAC3, LOXL4, H1-4, GSTP1, NEK7, ANXA11, TSLIG1, DCTPP1, GINS2, FARSB, FAM120AOS, RUNX2, ALKBH2, DUSP4, APP, NOLC1, CPPED1,
TELO2, GREM1, RHPN2, PARVA, SLC2A11, SRM, TTC7A, IVNS1ABP, MAMLD1, MB21D2, KRTAP23-1, PHB2, MIS18A, GORASP2, TRIB2, ZFP36L2, NELL2, ITGA10, MYL2, THSD4, PHB1, PPAT, RGCC, NTSR2, PPARD,
CDKN1B, ALOX5, CYB5B, ORC3, SYPL2, EFNB1, ZNF548, NTHL1, MICOS13, SLC36A2, SLC27A1, SLC4A11, ARHGEF9, SERPINE1, KRT18, MELTF, TGFBR2, DEDD2, UBE2J1, PABPC4, GRSF1, PACS2, TLE5, GTF2H3, RAB38,
STRADB, DPYSL3, DHRS3, KRT8, CTSH, CTDSPL2, NUP210, CCNJL, ABHD10, AKAP4, ENOSF1, CCN3, HEBP1, ARRB2, CYB5A, PWP1, TRAPPC2L, TNFRSF21, KLF11, KRT23, RNF31, BANF1, FGF6, RAB1A, TXNIP

Decreased expression (300):
MAFG, PARD6B, GTPBP2, CHAC1, FAM168B, SQSTM1, ROPN1L, SFPQ, SLC50A1, IER3, SQLE, DKK1, EIF4G3, ATF6, TRAFD1, TIMP1, DHCR24, PPM1N, NUCB1, RDH11, IFT88, AKAP12, CARD8, ERC1, GNG5,
DRC2, PRRC2C, SRSF11, FADS1, FUBP1, ADAM17, KCNG1, VWA7, MLEC, TXNDC12, WNT16, CLDN4, LYPLA2, TNFRSF10C, RHBDF1, TST, AARS1, LDLR, SNORD57, RYBP, SON, EAF1, TMEM184C, EMC10, CYSTM1,
DOT1L, CDC73, MAGEF1, ZNF234, TRRAP, CERS6, NPLOC4, ARHGAP17, GLA, PTTG1IP, IFNLR1, JAGN1, RSPH3, GDF15, ABCC2, C10orf67, CLIP1, CDK2AP2, TMEM115, CAMK2N1, PRPSAP2, MAPKAPK2, SREBF1, KLC2, MPZL3,
DNAJC1, B4GALT5, ANKRD13A, PDIA4, TRAPPC14, VCAN, SERINC3, TAF3, AFF1, AREG, ALOXE3, FAF2, SF3B4, KCTD13, ZFAND3, HYOU1, GPR22, EXOSC10, RTL8A, IST1, AHI1, TIAL1, CSN1S2AP, DGKD, CD276,
SCARNA7, ANXA10, DRAM1, ABCB8, IL27RA, CHST12, MFSD2A, TGOLN2, LRRFIP1, ZNF789, RAB3GAP2, DIP2B, LGR4, SPINT1, TNFRSF12A, SPAG1, BAZ2A, MFGE8, CASC3, PHC2, CNOT12, NDRG3, ERP44, MLXIPL, SLC39A14,
MIA2, ERBB3, SUN1, MR1, AUP1, POLR2A, GSE1, UBA2, ATP2B1, VAMP2, HOXA9, C1orf210, TAAR1, SGCE, TNFRSF17, CRELD2, EVI5, UBE2S, TP53INP2, AFDN, BMERB1, GGA1, TMEM50A, CD37, KCTD2,
FGF19, AXDND1, DSE, SULT1E1, CRABP2, GEM, PRAF2, MAGI1, MIR29A, MED13L, TMEM248, LIMA1, STRN3, DCTN2, TMED4, POLR1E, SLC68A1, CYP4F11, LAMB1, CHIC2, RPS6KA1, SORL1, PMAIP1, WIPI1, LPAR5,
PPP1R18, ERN1, CDC26, TRAM2, INSIG1, STAT3, DNAJC16, NFE2L1, CRAT, CUL9, SCAMP2, NDUFB8, CIAO1, CTXN1, DCBLD2, GOLM1, NCOA3, TAF9B, RHOF, MRPS27, MAN2B2, SNORD79, WBP1L, ZNF865, FASN,
FN1, R3HDM4, ERMN, DNMT3B, BEX2, BMI1, LOC440173, PHF21A, TMED9, SLC26A11, TFRC, MICAL1, STK38L, SKAP2, KLF12, FAM117B, SDC3, TULP3, SMIM14, SURF4, BPTF, CLEC16A, EFTUD2, IP6K2, AMOTL1,
ANKRD40, DYRK1A, TMED2, TBC1D20, CPM, ENTPD4, FADS3, SPMIP7, TUBB4A, YIPF3, AHDC1, SATB1, ADPRHL1, UBE2W, NPC1, PHLDB1, SELENOT, TSPYL4, ATOSB, MYH15, ELOVL6, FADS2, NAGK, LMO7, ZSCAN16,
STAC3, KIAA1217, BSDC1, ARF2P, REV3L, ULBP1, LOC100133091, TRIM62, YME1L1, FOXJ2, AGA, MAPRE3, SGSH, ERCC3, TBC1D19, PSENEN, CDCP1, GLG1, RALGAPB, FHDC1, ATP6V0C, B4GALT3, ZNF354A, S100A10, SLC7A8,
GIT2, ELMOD3, LRP10, ATP6V0E1, CEP350, FNBP4, KPNB1, WSB2, GRN, OLFM2, ABHD13, MAOB, CLDN7, MIR221, BHLHE40, NEU1, TP53INP1, PPP2R1B, SLC7A5, ZNF595, FGD1, NUP188, NRARP, CHD5, ELMO2

Study: GSE38061
Link: http://www.ncbi.nlm.nih.gov/geo/query/acc.cgi?acc=GSE38061
